Gene list: BRD-K41721525
Species: Homo sapiens
Database: Harmonizome dataset LINCS L1000 CMAP Chemical Perturbation Consensus Signatures
Set type: small molecule perturbation
Association: gene-small molecule associations by differential expression of gene following small molecule perturbation
Measurement: gene expression by L1000 assay

Increased expression (27):
- CADPS (calcium dependent secretion activator)
- TTBK2 (tau tubulin kinase 2)
- EIF4G1 (eukaryotic translation initiation factor 4 gamma 1)
- PEX5L (peroxisomal biogenesis factor 5 like)
- ULBP1 (UL16 binding protein 1)
- CLCN6 (Cl-/H+ antiporter 6)
- WDR7 (WD repeat domain 7)
- CCDC88A (coiled-coil and HOOK domain protein 88A)
- VPS11 (VPS11 core subunit of CORVET and HOPS complexes)
- FBXO11 (F-box protein 11)
- PARG (poly(ADP-ribose) glycohydrolase)
- ELAVL2 (ELAV like RNA binding protein 2)
- ARAP2 (ArfGAP with RhoGAP domain, ankyrin repeat and PH domain 2)
- NELFA (negative elongation factor complex member A)
- ANKRD36 (ankyrin repeat domain 36)
- ACRV1 (acrosomal vesicle protein 1)
- PTBP2 (polypyrimidine tract binding protein 2)
- LRRC23 (leucine rich repeat containing 23)
- LDHA (lactate dehydrogenase A)
- SMNDC1 (survival motor neuron domain containing 1)
- KIF1A (kinesin family member 1A)
- FAF1 (Fas associated factor 1)
- CAMKMT (calmodulin-lysine N-methyltransferase)
- FAM131B (family with sequence similarity 131 member B)
- NALF1 (NALCN channel auxiliary factor 1)
- AKAP6 (A-kinase anchoring protein 6)
- EPS8L1 (EPS8 signaling adaptor L1)

Decreased expression (19):
RPS5 RPL36AL IKZF1 TLE6 NKX6-1 PMM2 RPL11 CACNA1H LAS1L KLK12 MINDY1 ANO10 HOXA4 KIAA0753 CRYBB2 RPL26 VGF SLC35B1 RPS29
